Organism: Homo sapiens
Source: Enrichr library RNAseq Automatic GEO Signatures Human
Set type: genes differentially expressed between conditions of a GEO RNA-seq study

Up-regulated or higher (250):
ALG3, MTATP6P1, MAP3K1, APOBEC3F, IGF2, RPL35A, FAM184A, ZCRB1, CLIC4, YPEL5, TMSB15A, OSBPL8, DCAF10, CD24, PCGF2, DDIT3, AC110615.1, ANKH, WDR70, KLF6, CSRNP2, IER5, BAG2, REEP3, CTNND1,
GATA2, TARS1, TUBA1C, MT-ND4, CCDC15, MT-ATP6, MARCHF6, RGPD5, MOSPD1, SYTL4, FHAD1, BASP1, ROR1, CDK7, PIK3R1, CCT6A, DIMT1, EIF4A2, AHDC1, RAD50, PERP, ELOVL4, TCEAL9, LMBRD2, MLF1,
CCDC47, TFAP2A, MT-CYB, ATP1B3, CENPQ, ARID5B, MT-ND1, BRIX1, SKP2, PLP2, PPP2R3C, ERBIN, MYO9B, LIFR, PCDH19, TRIO, PLAT, VEGFA, MYO6, ACAP2, PCMT1, SAR1A, UGCG, EBAG9, GAS2L3,
SLC6A8, LYPLAL1, EIF2S3, ROCK1, SAP30, CCN2, FAM149B1, HMMR, CD164, JPT1, HSP90B1, SNX9, EGR1, TRAPPC13, HSPA4, MAPRE2, TRAM1, ARL13B, MPV17L2, CCDC152, DST, ANAPC13, GOPC, IGF2R, DAP,
DNAJB11, RHOB, TNIK, CHST11, MAFA, VIM, SCARA5, RDX, MAP1B, DNAJC21, KIF5C, INSR, VPS26A, CDKN2B, ANKRD33B, ATP1B1, NFIC, CDK1, AMACR, LSM4, MYO10, LCA5, LYST, LMCD1, MED10,
CLU, SEPHS2, ICE1, TIMMDC1, ANXA7, ANKRD1, VAT1L, L1CAM, NKD2, LTV1, IL6ST, RAI14, UBALD2, UBE2A, SH3KBP1, RPL22L1, HEXIM1, DHX29, TACC1, MAB21L3, EZR, PDPN, AHNAK, CCT5, RAP1A,
EPB41L2, ORMDL2, LMNA, RWDD1, TRIM59, GADD45B, TP53I11, ECT2, DHRS2, BBX, ZSWIM6, TIMP2, PDZD8, USP9X, ZCCHC24, CREM, SEC63, ROPN1L, HBEGF, KIF11, FAM107B, PSAP, MTRNR2L12, TPM4, CALM1,
BAG3, UPP1, NEDD4L, DDX19B, STMN2, POC5, SMC4, ATG3, SOX9, MED19, PAPSS2, SNX10, KHDRBS3, RAB2A, PRSS23, CDC42, SELENOT, CDC50A, TENT4A, TXNIP, ANLN, PHLDA2, NUP155, CCNB1, HMCES,
MID1, PAIP1, KLF2, CEP55, PALLD, KLHL4, SUB1, RHOU, RB1CC1, IGF2BP2, FYN, HEXB, CD44, KATNA1, CTSC, DVL3, TNPO1, RAB9A, GLO1, MAFG, MACO1, C18ORF21, ACTR1A, UBE2D2, VCL,
MT-ND5, CBX4, TENT5A, ZFAND3, CENPH, LMO4, RPF2, CCDC88A, TSPAN18, MRPS30, MTRNR2L4, RPN1, MT-ND2, MKI67, SLK, STRN, ZBTB35, FABP5, OTUD1, RMC1, NIPBL, CCDC167, SMS, PELO, TMEM179B

Down-regulated or lower (250):
PEX26, GRWD1, CDHR4, ZNF468, AP003068.18, CGAS, NPFFR1, SLC15A1, NOTCH4, SELENOW, ZNF566, PTGIS, RP11-331G2.6, CCL5, ZNF382, RPS23, WDR31, FAM133B, ZNF788P, ZBTB8B, ZNF234, CYBC1, ALDH6A1, ZNF529, DLD,
PKP4, ZNF503, PGBD4, ARL17B, HYKK, VPS53, ECH1, LRRC57, ALDH5A1, TBL1X, MDM4, TRIP6, ARGLU1, SPRYD4, LA16C-60G3.7, ORAI2, ING3, SPN, AICDA, SLC8A1, ACTG1P9, FOXP2, CDK6, RSKR, HYPK,
MEFV, GTF2IP1, KLRD1, ZNF556, AKT2, C2orf81, ZNF665, ZFP14, DISP2, PLA2R1, RPS6KA5, NLGN1, TSC22D3, C16orf54, RPA1, POMK, NIFKP4, ENTREP3, TECPR1, RDH13, ADAMTS19, CAMKK2, BMPR1A, NME4, NOC2L,
STYX, RPL23AP87, ZNF774, PFAS, TRMT9B, CLN3, ZNF268, KCNJ14, SLFN12L, RASGRP3, EDNRA, TPTEP1, NUGGC, HSPA1A, TUSC3, IGDCC3, HOXA9, SCLY, FASN, TYRO3, RP3-461F17.3, LYPD1, DMAC2L, OPA3, AC136289.1,
RPS27L, HINFP, BMP3, DISC1, FAM110D, ZNF793, LRRC37A, MOGAT3, ZNF526, SLIT2, MOK, ZNF850, CRX, ZBTB8A, CRCP, ZNF490, RCC1L, TNFAIP2, STEAP2, ZNF581, MX2, RP11-153I24.5, CAD, ZNF726, HIF3A,
SLC43A2, CCDC24, OR7D2, CDCA7, ZNF554, SLITRK5, AC073065.3, HINT1, RBM28, DAPK2, USP5, CA5A, SLC27A5, CMKLR1, PAK4, FKBP10, RGPD6, TRIM72, GCNT3, SORD, MDM2, MCM7, MED28, URM1, ZNF383,
AC111200.2, ZNF320, EIF3K, NANOG, ZNF804A, RPS19, KCNK6, FBXL17, TRIM41, XKR6, RPS11, DMKN, RP5-961K14.2, NUP210, C22orf39, PINX1, KLRK1, MAGI2, TPT1, ASPSCR1, CUL4A, IQANK1, AP4S1, RBM43, LBHD1,
YY1AP1, DSG3, SLC29A4, SLC35E3, ZNF789, SMYD4, ZNF548, ITGB8, ZNF780B, KCNH6, ZNF26, SERPINB9, GLA, ESRP2, SCN9A, MDH2, GPI, MYT1L, MRM3, ZNF587, CEACAM8, TLCD2, GPR35, RPL37A, APOC1,
INMT, ZNF662, IRS4, RASA4B, NR6A1, AUTS2, GATD1, ZNF844, ZNF445, DDX25, FERMT1, CYP4F8, ATXN10, C4BPB, SPINT2, PARVB, PCSK7, CCND2, HNRNPA3, SCO1, CTRC, KCTD19, NWD1, SCML4, PCDHA9,
LILRA5, NEIL1, SBF2, METTL8, KMT2B, ZNF570, H2AC25, RHD, DAND5, RIMS2, MPV17L, PLXDC1, TRAP1, ZNF532, SLC24A4, BEX1, PTK6, ZNF347, SAE1, ATP5MF, BID, CFAP251, HOATZ, WDR90, RP6-24A23.6

Set: Insc-Derived Lysosomal Storage Niemann-Pick GSE157676 2
Study: GSE157676
